Silenced gene: ARIH2
Species: Homo sapiens
Database: CM4AI KOLF21J CRISPRi Gene Perturbation Atlas, Harmonizome

Up-regulated genes (288):
A4GALT, ABCD1, ACADL, ACTG2, ADAM32, ADAMTS15, ADAMTS2, ADTRP, ALK, ALOX15B, AMDHD1, ANGPT4, ANKRD33, ANKRD61, ANKS1A, ANOS1, APOB, APOLD1, ARHGAP20, ASTN2, ATG9B, B3GALT9, B3GNT9, BEND5, BTLA,
BTNL9, BZW1, C10orf95, C17orf100, C19orf73, C1QTNF3, C22orf31, C5orf63, CATSPER4, CATSPERD, CBARP, CBX4, CCDC106, CCDC110, CCDC152, CCDC183, CCDC187, CCDC73, CD5, CDHR1, CDNF, CDS1, CEP83, CFAP119, CFLAR,
CHRFAM7A, CHRNG, CNBD2, COL15A1, COL4A2, CPLANE2, CPT1B, CSF1, CSGALNACT1, CTF1, CTNND1, CYP3A4, DAND5, DBF4, DCLK3, DDX43, DDX59, DGAT2L6, DNAH3, DNAJC15, DUOX1, DYNAP, EFCC1, EGFL6, EIF2AK4,
ELAVL3, EMILIN2, ENG, ENTPD2, ERICH6B, EXOC1L, EXOC3L4, F10, FAM131A, FAM163B, FAM186B, FAM229A, FAM47E, FAM81B, FBXO4, FCMR, FGF22, FOXE3, FPGT, FSD2, FZD9, GABRB1, GAD1, GFRAL, GJB7,
GLRA1, GLT6D1, GLYAT, GNAL, GOLGA8N, GP1BB, GPA33, GPR157, GPR161, GPR68, GPRC5C, GPRC5D, GUCY2F, H1-2, HBQ1, HIGD1B, HSPB2, ILDR2, INSC, INTS14, IRAG2, ISM2, IZUMO4, KCND3, KCNH1,
KCNK13, KDELR2, KDM8, KLF8, KLHDC1, KLK1, KLK13, KLK4, KREMEN2, KRT86, KRTDAP, LDHAL6A, LHFPL7, LKAAEAR1, LMO7, LOC114841035, LRRC38, LRRTM2, LY96, LYG2, MARCHF10, MBLAC1, MEIOB, MEIS2, METTL18,
MFAP4, MLANA, MMAA, MPPED1, MRPL53, MSR1, MTG2, MUC4, MXRA5, MYH15, MYL11, MYL7, MYO16, MYO1A, MYOM1, MZB1, NANOS3, NAP1L5, NAT2, NBPF20, NDUFAB1, NETO1, NIBAN3, NIPAL4, NPIPA6,
NSG2, OC90, OLAH, P2RY12, PANK4, PARP6, PCDHA11, PDE11A, PDE6A, PGAM2, PGGT1B, PICK1, PIK3C2G, PKD1L1, PKN3, PLA2G5, PLCB1, PLEKHD1, PLIN4, PLN, PNMA8B, POM121L2, PPME1, PPP1R3E, PPP1R3G,
PPP2R2A, PRELP, PRH1-TAS2R14, PRR15L, PRR35, PRR4, PRRG4, PSPN, PTPN7, PTRH2, PYY, QDPR, RABEPK, RABGGTA, RALGAPB, RBM38, RELN, RFPL1, RGPD3, RIMBP2, RNF207, RSPH10B, S1PR1, S1PR5, SBK2,
SCART1, SCG2, SDF2L1, SEC23B, SERPINC1, SGPP2, SLC16A6, SLC22A9, SLC3A1, SMCO2, SNAI2, SNX16, SP5, SPARCL1, SPATA32, SPDYE17, SPMIP4, STAC3, STK31, STYK1, SUN2, TADA2A, TBCA, TDRD12, TEKTIP1,
TFAP2C, TFPI, TICAM1, TLE6, TMC3, TMEM106C, TMEM132C, TMEM151A, TMEM52B, TMIE, TNK1, TNNI1, TPH1, TPRG1, TRAF3IP3, TRAPPC12, TRIM17, TRMO, TRPV2, TRPV6, TSNAXIP1, TTYH1, TUBB8, TUSC3, VASN,
VCPKMT, WASF2, WFDC1, WIF1, ZBTB12, ZC2HC1B, ZC4H2, ZFP36, ZNF554, ZNF57, ZNF778, ZNF805, ZSCAN20
